# FOXG1

Organism: Homo sapiens
Source: CM4AI KOLF21J CRISPRi Gene Perturbation Atlas, Harmonizome

Up-regulated genes (249):
PPL, NMUR1, RNF126, SPTBN5, CXCL2, ZNF461, OR13H1, ZFAND3, RASGRP3, RFPL3, ADGRA1, ASIC4, TMPRSS6, CPNE8, PANO1, FGF21, MAB21L4, FAM237A, H2BC3, SPTBN1, SLC39A4, SPATA46, ZSCAN18, ANK3, C19orf81,
HROB, SERPINB8, RNF113B, ADCY1, TPSG1, SLC12A3, TGM5, PRSS33, PLN, FOXD4L5, MRPL12, ZNF562, GPX5, IGF2, THSD1, CFH, CARD18, TTR, XCL1, CDKN2D, NECTIN4, RSAD2, APOL1, EPHA10, USP12,
SMIM31, MISP, AQP7, CCDC136, PXDC1, BANK1, DQX1, FAM237B, MOV10L1, CD300LG, PRSS57, SLCO1C1, TMEM121, DNMT3A, ZNF831, TMEM272, LRRC72, HPGDS, ERVFRD-1, ASH2L, LMX1B, SCNN1D, IDI2, ASPA, LONRF2,
GBP3, L3MBTL2, TRIM29, SNAP23, DENND4A, MUS81, LHFPL2, HBA1, ITGA8, BRINP3, ZBP1, OLFM4, CEBPE, KLF4, TMEM132C, SLC35G5, KLK12, SLC7A4, FRG2C, RBMX, GGTA1, HMGCS2, APOBEC3A, MYF5, MPP4,
GBP6, OR52N2, TMEM31, DDX4, FOXO1, CCIN, UTRN, CRTAM, ADGB, RPSA2, BRD4, EGR3, KDM5B, PIK3AP1, EVPL, MOS, OR51I2, SRRD, PSMC1, PDS5B, SKI, NCR3, TLR6, CIMIP7, TRIM7,
RANBP3L, THTPA, ANKRD16, FOXP3, TMEM161B, BTNL8, CD8A, C20orf202, PTH1R, PGAP4, TMEM71, PC, PDZD8, TCAF2, GOLGA8R, BTG4, INHBA, NPIPA8, WRAP53, KLK15, SMIM45, TPSB2, TRHR, ADH6, SOSTDC1,
DNMT1, CMPK2, LRRC2, B3GNT6, NR4A3, SF3A2, JPT2, ARR3, NR5A1, ACER3, GTF2E2, CTNNB1, CMTM5, ARMC9, DMRT2, PLAAT4, A2M, SERINC2, ALDH3B2, S100G, CCDC70, PTGIR, SLC17A8, PLA2G2A, EIF4E1B,
H3C13, PCDHA2, UVRAG, COXFA4L2, POLR3H, NYAP2, SLC18A1, FAM9B, NEURL3, PCDHGA12, SIM2, KLK3, MYPN, PIRT, BCL11A, RIPK3, GSTM5, MUC17, PADI4, MDC1, PEAK3, MKRN3, LGSN, SERPINC1, RAP1GDS1,
PRRX1, RSPO3, TCIM, RASL10A, CLEC20A, H1-0, VPS26A, PHLDB1, RUFY4, PI3, KATNB1, IL40, LTF, RD3, LY6G6C, IFIT1B, CLEC2B, CRELD1, ADAP1, ABCB11, CDH10, PROP1, KCTD11, SHISA3, NLGN1,
TPRX1, H4C15, PDCD1, MUTYH, H3C4, PKM, NDRG1, SAP30, GPT, ESM1, PLEKHO2, KDR, GYPB, OR13G1, IZUMO4, LRRC25, STX11, SERTAD2, MARCOL, SIRPG, NEU4, VCX3A, LMO1, IL22RA1
